Organism: Homo sapiens
Source: Enrichr library LINCS L1000 Chem Pert
Set type: genes differentially expressed after treatment with a drug or compound
Resource: https://clue.io/

Up-regulated or higher (67):
AAK1, ADCY2, ADH5, AKAP13, APEX1, ARG2, ASRGL1, C2CD5, CAPN10, CDHR1, CDK7, CEP76, CPD, CREB1, CXCR5, CYP2E1, DAPK1, DAZAP2, DMWD, DNMT1, DNTTIP2, EIF4B, EPOR, ERLIN1, FBXO9,
FGF14, HDGFL3, IDH2, IPO7, ISG20, ITPR2, ITSN1, JMJD7, KCNMA1, KCNQ2, KLHL26, KLK10, LMF2, MEAK7, MNAT1, NPEPL1, PCNA, PLP1, PLSCR2, PRX, PTK2B, REEP4, RFX1, RIMS2, RPA1,
RREB1, SERPINB13, SLC27A3, SLC29A1, SLC38A7, SOD2, SPPL2B, SQLE, SRC, SRGN, TRPM3, WASHC3, WASHC4, ZNF148, ZNF787, ZNHIT3, ZSCAN12

Down-regulated or lower (35):
ADAMTS2, ADCY2, ADRA1A, ARFRP1, ARHGAP25, ARL4C, ASMTL, BATF, CA5BP1, CASP6, CCL18, CD4, CDKN1A, CDKN2A, CENPM, CEP97, CLTB, CPS1, CPS1-IT1, CRYBB2P1, CTRB2, CYP2A7, DSG2, ETS2, FAM234B,
FGA, HCG4, KANSL1L, LOX, MACF1, MTCL1, PRL, RFX5, RMC1, SUGCT

Gene set: CPC015 A375 6H-nonoxynol-9-10.0
